CPC003 HCC515 6H-vorinostat-10.0
Homo sapiens, Enrichr library LINCS L1000 Chem Pert

Set type: genes differentially expressed after treatment with a drug or compound
Resource: https://clue.io/

Up-regulated or higher (54):
- AMDHD2 (amidohydrolase domain containing 2)
- ANKRA2 (ankyrin repeat family A member 2)
- ANXA11 (annexin A11)
- APAF1 (apoptotic peptidase activating factor 1)
- AR (androgen receptor)
- ARHGAP28 (Rho GTPase activating protein 28)
- ARID4B (AT-rich interaction domain 4B)
- ARL4C (ARF like GTPase 4C)
- ARPP19 (cAMP regulated phosphoprotein 19)
- ATXN10 (ataxin 10)
- ATXN2L (ataxin 2 like)
- BBIP1 (BBSome interacting protein 1)
- BMP15 (bone morphogenetic protein 15)
- C11orf71 (chromosome 11 open reading frame 71)
- CA12 (carbonic anhydrase 12)
- CACNA1D (calcium voltage-gated channel subunit alpha1 D)
- CALD1 (caldesmon 1)
- CALM3 (calmodulin 3)
- CCDC144A (coiled-coil domain containing 144A)
- CCDC59 (coiled-coil domain containing 59)
- CCNA1 (cyclin A1)
- CCNA2 (cyclin A2)
- CHMP4A (charged multivesicular body protein 4A)
- CHRDL1 (chordin like 1)
- COPS7B (COP9 signalosome subunit 7B)
- COPS8 (COP9 signalosome subunit 8)
- COPZ2 (coat protein complex I subunit zeta 2)
- CPNE6 (copine 6)
- CRISP1 (cysteine rich secretory protein 1)
- DPT (dermatopontin)
- EHD4 (EH domain containing 4)
- ETAA1 (ETAA1 activator of ATR kinase)
- EXOG (exo/endonuclease G)
- FBXO24 (F-box protein 24)
- FOSL2 (FOS like 2, AP-1 transcription factor subunit)
- GNB5 (G protein subunit beta 5)
- GTF2E2 (general transcription factor IIE subunit 2)
- HERC6 (HECT and RLD domain containing E3 ubiquitin protein ligase family member 6)
- HK2 (hexokinase 2)
- HMGXB4 (HMG-box containing 4)
- HSPH1 (heat shock protein family H (Hsp110) member 1)
- IGHM (immunoglobulin heavy constant mu)
- MAP3K4 (mitogen-activated protein kinase kinase kinase 4)
- MELK (maternal embryonic leucine zipper kinase)
- MPIG6B (megakaryocyte and platelet inhibitory receptor G6b)
- NUP160 (nucleoporin 160)
- PRCP (prolylcarboxypeptidase)
- RADX (RPA1 related single stranded DNA binding protein, X-linked)
- SORBS1 (sorbin and SH3 domain containing 1)
- SOX4 (SRY-box transcription factor 4)
- VWA7 (von Willebrand factor A domain containing 7)
- ZNF586 (zinc finger protein 586)
- ZNF862 (zinc finger protein 862)
- ZNF91 (zinc finger protein 91)

Down-regulated or lower (58):
ABHD2, ACSBG1, ADM, AK2, AKR1C1, ALDH3A1, AP1M2, APOBEC3G, ARHGAP25, ARL3, ASGR1, AUP1, BAHCC1, BLK, BLOC1S1, C2CD2, CASP3, CISD1, CLN5, CTRB2, DNAJC4, DYRK1B, FBXO11, GARRE1, GLRX,
GLRX2, GOLPH3, HFE, HILPDA, HTR2C, IDUA, IL15, IL17RC, JMJD6, MST1R, NEMP1, NRSN2, NRTN, PCM1, PDE4DIP, PGRMC1, PHKB, PMS2P3, PPP2R5D, PREPL, PROM1, PUM2, PYY, S100A13, SGF29,
SH3BP5, SMNDC1, SYDE1, TUBB6, XBP1, ZNF148, ZNF232, ZXDC
